Organism: Homo sapiens
Source: Enrichr library LINCS L1000 Chem Pert
Set type: genes differentially expressed after treatment with a drug or compound
Resource: https://clue.io/

Up-regulated or higher (145):
ACSBG1, ACSL5, ADARB1, AICDA, AK2, ALG12, AMDHD2, ANKFY1, AP2S1, APOBEC3A, APOBEC3B, APOC4, AQP1, ARHGAP33, ARHGAP35, ARL8B, ARMC1, ASGR2, ASH1L, ATP8B2, AURKA, BAX, BCL6, BHLHE40, BNIP3,
BRCA2, BTD, C11orf71, C2CD2L, C2orf68, C2orf72, CACTIN, CAPN10, CASP6, CBFA2T2, CBLB, CCDC59, CD4, CD47, CDK10, CEP68, CLCN4, CLU, COL2A1, COMMD8, CPNE6, CREM, CSF2RA, CTC1, CXCR5,
CYP1A2, ECEL1, ECH1, ECPAS, EFCAB11, EHD3, EIF1AX, EN1, ENSA, EPAS1, ETV2, FAM182B, FBXL6, FOSL2, GAPDH, GMFB, GPER1, GPI, GPR22, GRM5, GTF2E2, GTF3C2, GYPA, HAB1, HEMK1,
HERC6, HHLA1, HNF4G, HNRNPL, HTR5A, ICAM3, ID4, IDH1, IDH3A, IFNA14, IFT122, IFT74, ITCH, ITIH4, ITPKA, ITPR1, JPT2, KCNMA1, KDM6A, KIAA0319L, KIR3DL1, KNL1, KRT5, LAMP2, LILRA6,
LOC220594, MARF1, MARS1, MAT2A, MIA2, MVB12B, MYC, NPHS1, NPHS2, NR2E3, NRSN2, NRXN2, NRXN3, OGFRL1, OR7E47P, OXSM, P2RY14, P2RY2, PBX1, PMEPA1, PPM1G, PPP2R5D, PRAMEF11, PRCP, PROM1,
PRPF18, PTMA, PTPRF, PTPRO, PVALB, RBCK1, SH3BP5, SLC37A4, SYT12, TAF4, TAFAZZIN, TBC1D1, TEAD3, TLCD3A, TMEM38B, UBE2C, ULK2, WASHC4, ZNF329, ZNF407

Down-regulated or lower (95):
- DIP2C (DIP2 acetate--CoA ligase C (putative))
- CNPY2 (canopy FGF signaling regulator 2)
- KIF14 (kinesin family member 14)
- EDA (ectodysplasin A)
- BABAM2 (BRISC and BRCA1 A complex member 2)
- ZNF586 (zinc finger protein 586)
- EGFR (epidermal growth factor receptor)
- APBB2 (amyloid beta precursor protein binding family B member 2)
- COPB2 (coat protein complex I subunit beta 2)
- TMCO1 (transmembrane and coiled-coil domains 1)
- CEP57 (centrosomal protein 57)
- ARHGAP25 (Rho GTPase activating protein 25)
- RAC2 (Rac family small GTPase 2)
- SMNDC1 (survival motor neuron domain containing 1)
- CIB2 (calcium and integrin binding family member 2)
- PAX8 (paired box 8)
- GNPDA1 (glucosamine-6-phosphate deaminase 1)
- DPF2 (double PHD fingers 2)
- HOXD10 (homeobox D10)
- STAT5B (signal transducer and activator of transcription 5B)
- ELK4 (ETS transcription factor ELK4)
- FBRS (fibrosin)
- CTSD (cathepsin D)
- CCNB2 (cyclin B2)
- DCAF6 (DDB1 and CUL4 associated factor 6)
- KCNK5 (potassium two pore domain channel subfamily K member 5)
- SQOR (sulfide quinone oxidoreductase)
- ATP6V0E1 (ATPase H+ transporting V0 subunit e1)
- CENPM (centromere protein M)
- ARHGDIA (Rho GDP dissociation inhibitor alpha)
- ASPN (asporin)
- CHTOP (chromatin target of PRMT1)
- ALDOC (aldolase, fructose-bisphosphate C)
- DPP6 (dipeptidyl peptidase like 6)
- HGF (hepatocyte growth factor)
- DSP (desmoplakin)
- DUSP3 (dual specificity phosphatase 3)
- GNPAT (glyceronephosphate O-acyltransferase)
- ASB4 (ankyrin repeat and SOCS box containing 4)
- ACHE (acetylcholinesterase (Yt blood group))
- ADCY2 (adenylate cyclase 2)
- NUSAP1 (nucleolar and spindle associated protein 1)
- CYFIP2 (cytoplasmic FMR1 interacting protein 2)
- NRAS (NRAS proto-oncogene, GTPase)
- SPAG7 (sperm associated antigen 7)
- DOP1A (DOP1 leucine zipper like protein A)
- AASDHPPT (aminoadipate-semialdehyde dehydrogenase-phosphopantetheinyl transferase)
- EML3 (EMAP like 3)
- KCNB1 (potassium voltage-gated channel subfamily B member 1)
- HFE (homeostatic iron regulator)
- DCLK2 (doublecortin like kinase 2)
- AP3S2 (adaptor related protein complex 3 subunit sigma 2)
- ASB1 (ankyrin repeat and SOCS box containing 1)
- CENPF (centromere protein F)
- CNDP2 (carnosine dipeptidase 2)
- COL6A1 (collagen type VI alpha 1 chain)
- CHRNA5 (cholinergic receptor nicotinic alpha 5 subunit)
- DAXX (death domain associated protein)
- ATXN7L1 (ataxin 7 like 1)
- ERAP1 (endoplasmic reticulum aminopeptidase 1)
- MNAT1 (MNAT1 component of CDK activating kinase)
- CD4 (CD4 molecule)
- ZSCAN18 (zinc finger and SCAN domain containing 18)
- VAV3 (vav guanine nucleotide exchange factor 3)
- JADE2 (jade family PHD finger 2)
- RECK (reversion inducing cysteine rich protein with kazal motifs)
- DHRS2 (dehydrogenase/reductase 2)
- ERG28 (ergosterol biosynthesis 28 homolog)
- PLA2G15 (phospholipase A2 group XV)
- ATP2A3 (ATPase sarcoplasmic/endoplasmic reticulum Ca2+ transporting 3)
- CYSLTR2 (cysteinyl leukotriene receptor 2)
- GOSR1 (golgi SNAP receptor complex member 1)
- USP14 (ubiquitin specific peptidase 14)
- FDFT1 (farnesyl-diphosphate farnesyltransferase 1)
- GPR161 (G protein-coupled receptor 161)
- NUS1P3 (NUS1 pseudogene 3)
- ADH5 (alcohol dehydrogenase 5 (class III), chi polypeptide)
- FUT3 (fucosyltransferase 3 (Lewis blood group))
- XPNPEP2 (X-prolyl aminopeptidase 2)
- ATXN10 (ataxin 10)
- RFC2 (replication factor C subunit 2)
- CD3G (CD3 gamma subunit of T-cell receptor complex)
- ACTL7A (actin like 7A)
- LPGAT1 (lysophosphatidylglycerol acyltransferase 1)
- PUM2 (pumilio RNA binding family member 2)
- HS3ST1 (heparan sulfate-glucosamine 3-sulfotransferase 1)
- CCHCR1 (coiled-coil alpha-helical rod protein 1)
- GFPT1 (glutamine--fructose-6-phosphate transaminase 1)
- STUB1 (STIP1 homology and U-box containing protein 1)
- TCFL5 (transcription factor like 5)
- ATP5MJ (ATP synthase membrane subunit j)
- FAM184A (family with sequence similarity 184 member A)
- SESN1 (sestrin 1)
- USP6NL (USP6 N-terminal like)
- RNPS1 (RNA binding protein with serine rich domain 1)

Set: CPC009 MCF7 6H-BRD-K19724398-10.0
